CPC006 SW480 6H-BRD-K86574132-48.0
Homo sapiens, Enrichr library LINCS L1000 Chem Pert

Set type: genes differentially expressed after treatment with a drug or compound
Resource: https://clue.io/

Up-regulated or higher (87):
- SYNRG (synergin gamma)
- HR44
- CYLD (CYLD lysine 63 deubiquitinase)
- PRPF18 (pre-mRNA processing factor 18)
- CEP76 (centrosomal protein 76)
- UTP14A (UTP14A small subunit processome component)
- GNL3L (G protein nucleolar 3 like)
- TBP (TATA-box binding protein)
- INF2 (inverted formin 2)
- TNFRSF11B (TNF receptor superfamily member 11b)
- PMS2P5 (PMS1 homolog 2, mismatch repair system component pseudogene 5)
- TM4SF1 (transmembrane 4 L six family member 1)
- PRKX (protein kinase cAMP-dependent X-linked catalytic subunit)
- HSP90B1 (heat shock protein 90 beta family member 1)
- ADH5 (alcohol dehydrogenase 5 (class III), chi polypeptide)
- EIF4B (eukaryotic translation initiation factor 4B)
- GRIK1 (glutamate ionotropic receptor kainate type subunit 1)
- KBTBD2 (kelch repeat and BTB domain containing 2)
- DICER1 (dicer 1, ribonuclease III)
- C5 (complement C5)
- TLR5 (toll like receptor 5)
- ZNF407 (zinc finger protein 407)
- CCL25 (C-C motif chemokine ligand 25)
- DNM1L (dynamin 1L)
- LSM14A (LSM14A mRNA processing body assembly factor)
- ZKSCAN5 (zinc finger with KRAB and SCAN domains 5)
- ANO10 (anoctamin 10)
- CHD8 (chromodomain helicase DNA binding protein 8)
- PLCE1 (phospholipase C epsilon 1)
- PGRMC1 (progesterone receptor membrane component 1)
- XPNPEP2 (X-prolyl aminopeptidase 2)
- SNTB2 (syntrophin beta 2)
- ALDH18A1 (aldehyde dehydrogenase 18 family member A1)
- ANKRA2 (ankyrin repeat family A member 2)
- ADCY2 (adenylate cyclase 2)
- CASKIN2 (CASK interacting protein 2)
- ENTREP3 (endosomal transmembrane epsin interactor 3)
- PTK2B (protein tyrosine kinase 2 beta)
- FOXM1 (forkhead box M1)
- CPT1A (carnitine palmitoyltransferase 1A)
- AKAP8 (A-kinase anchoring protein 8)
- ARHGDIA (Rho GDP dissociation inhibitor alpha)
- NPRL3 (NPR3 like, GATOR1 complex subunit)
- NPAS1 (neuronal PAS domain protein 1)
- AQP1 (aquaporin 1 (Colton blood group))
- CEP104 (centrosomal protein 104)
- WASHC3 (WASH complex subunit 3)
- TANC2 (tetratricopeptide repeat, ankyrin repeat and coiled-coil containing 2)
- ID4 (inhibitor of DNA binding 4)
- CRHR1 (corticotropin releasing hormone receptor 1)
- IPPK (inositol-pentakisphosphate 2-kinase)
- CCDC59 (coiled-coil domain containing 59)
- MRPL24 (mitochondrial ribosomal protein L24)
- CCDC25 (coiled-coil domain containing 25)
- CDH3 (cadherin 3)
- MARS1 (methionyl-tRNA synthetase 1)
- HEY1 (hes related family bHLH transcription factor with YRPW motif 1)
- HDC (histidine decarboxylase)
- AAK1 (AP2 associated kinase 1)
- STX1A (syntaxin 1A)
- KIF5C (kinesin family member 5C)
- SEC61A2 (SEC61 translocon subunit alpha 2)
- TAF4 (TATA-box binding protein associated factor 4)
- CPD (carboxypeptidase D)
- CDC42 (cell division cycle 42)
- FOXC2 (forkhead box C2)
- BIN1 (bridging integrator 1)
- ALDH9A1 (aldehyde dehydrogenase 9 family member A1)
- CRHR2 (corticotropin releasing hormone receptor 2)
- HNRNPA3 (heterogeneous nuclear ribonucleoprotein A3)
- BCR (BCR activator of RhoGEF and GTPase)
- PKIG (cAMP-dependent protein kinase inhibitor gamma)
- C11orf71 (chromosome 11 open reading frame 71)
- EHBP1 (EH domain binding protein 1)
- TARBP1 (tRNA guanosine 2 -O-methyltransferase TARBP1)
- TJAP1 (tight junction associated protein 1)
- FAM120A (family with sequence similarity 120 member A)
- ABCA1 (ATP binding cassette subfamily A member 1)
- CLN8 (CLN8 transmembrane ER and ERGIC protein)
- CASP1 (caspase 1)
- CARMIL1 (capping protein regulator and myosin 1 linker 1)
- DNTTIP2 (deoxynucleotidyltransferase terminal interacting protein 2)
- REX1BD (required for excision 1-B domain containing)
- H2BC8 (H2B clustered histone 8)
- BCLAF1 (BCL2 associated transcription factor 1)
- UBQLN2 (ubiquilin 2)
- PLA2G2E (phospholipase A2 group IIE)

Down-regulated or lower (47):
- HNRNPH2 (heterogeneous nuclear ribonucleoprotein H2)
- PSMC6 (proteasome 26S subunit, ATPase 6)
- HOXA6 (homeobox A6)
- ATP5MJ (ATP synthase membrane subunit j)
- SLC1A4 (solute carrier family 1 member 4)
- AFM (afamin)
- BZW1 (basic leucine zipper and W2 domains 1)
- BMP15 (bone morphogenetic protein 15)
- EPS8 (EGFR pathway substrate 8, signaling adaptor)
- DLEC1 (DLEC1 cilia and flagella associated protein)
- CTSD (cathepsin D)
- CRY2 (cryptochrome circadian regulator 2)
- CUL4B (cullin 4B)
- BFAR (bifunctional apoptosis regulator)
- PRB1 (proline rich protein BstNI subfamily 1)
- DIPK2B (divergent protein kinase domain 2B)
- DRD1 (dopamine receptor D1)
- COL8A1 (collagen type VIII alpha 1 chain)
- AIF1 (allograft inflammatory factor 1)
- PAXBP1 (PAX3 and PAX7 binding protein 1)
- ATP6V0E1 (ATPase H+ transporting V0 subunit e1)
- GOSR2 (golgi SNAP receptor complex member 2)
- ANAPC5 (anaphase promoting complex subunit 5)
- ASB4 (ankyrin repeat and SOCS box containing 4)
- CASP6 (caspase 6)
- HOXD10 (homeobox D10)
- C6orf62 (chromosome 6 open reading frame 62)
- NPBWR2 (neuropeptides B and W receptor 2)
- CAPZA1 (capping actin protein of muscle Z-line subunit alpha 1)
- SIRT5 (sirtuin 5)
- ADA (adenosine deaminase)
- ITGB3 (integrin subunit beta 3)
- DHRS2 (dehydrogenase/reductase 2)
- NR2F6 (nuclear receptor subfamily 2 group F member 6)
- KDELR2 (KDEL endoplasmic reticulum protein retention receptor 2)
- IDE (insulin degrading enzyme)
- B3GALT2 (beta-1,3-galactosyltransferase 2)
- ATP6V1E1 (ATPase H+ transporting V1 subunit E1)
- VCAN (versican)
- FRS2 (fibroblast growth factor receptor substrate 2)
- HHEX (hematopoietically expressed homeobox)
- GJB5 (gap junction protein beta 5)
- HPCAL4 (hippocalcin like 4)
- ALOX5 (arachidonate 5-lipoxygenase)
- ADCK2 (aarF domain containing kinase 2)
- CALY (calcyon neuron specific vesicular protein)
- NR4A3 (nuclear receptor subfamily 4 group A member 3)
